Organism: Homo sapiens
Source: Enrichr library FANTOM6 lncRNA KD DEGs (part 2 of 2)
Set type: genes differentially expressed after knockdown, knockout, mutation or overexpression of the named gene
Resource: https://fantom.gsc.riken.jp/6/

Up-regulated or higher, continued:
WSB2, WWC3, WWOX, WWP1, XKR8, XPA, XPO6, XPO7, XPR1, XRCC3, XTBD1, XYLT2, YARS1, YEATS2, YKT6, YRDC, YY1AP1, ZBED1, ZBED4, ZBTB22, ZBTB24, ZBTB34, ZBTB39, ZBTB4, ZBTB41,
ZBTB42, ZBTB9, ZC3H12C, ZCCHC24, ZDHHC1, ZDHHC14, ZDHHC16, ZDHHC18, ZDHHC2, ZDHHC21, ZDHHC23, ZDHHC3, ZDHHC5, ZFAND2A-DT, ZFAND2B, ZFAND4, ZFC3H1, ZFP69, ZFP69B, ZFP91, ZFTA, ZHX1-C8orf76, ZMYND11, ZNF134, ZNF174,
ZNF189, ZNF202, ZNF236-DT, ZNF276, ZNF292, ZNF333, ZNF335, ZNF358, ZNF382, ZNF395, ZNF414, ZNF428, ZNF436, ZNF444, ZNF469, ZNF471, ZNF48, ZNF511, ZNF513, ZNF526, ZNF554, ZNF574, ZNF584, ZNF594, ZNF598,
ZNF609, ZNF652, ZNF662, ZNF664, ZNF664-RFLNA, ZNF672, ZNF687, ZNF688, ZNF699, ZNF706, ZNF710, ZNF740, ZNF746, ZNF76, ZNF768, ZNF771, ZNF775, ZNF789, ZNRF1, ZPR1, ZSWIM7, ZSWIM9

Down-regulated or lower (2133):
A2M AAGAB ABCA11P ABCB8 ABCD1 ABCD3 ABCE1 ABHD3 ABHD4 ABL2 ABRACL ABRAXAS2 ACCS ACKR4 ACO2 ACOT1 ACOT7 ACP2 ACSL4 ACTC1 ACTG2 ACTMAP ACTN1 ADAMTS5 ADAMTS6
ADAMTS7 ADAMTSL4-AS1 ADGRE2 ADGRE5 ADGRL4 ADPRM AGA AGAP3 AGPAT4 AIMP1 AIMP2 AKAP13 AKAP6 AKR1C1 ALAS1 ALCAM ALDH2 ALDH9A1 ALG10 ALG5 ALG6 ALG8 ALKBH7 ALKBH8 ALPK1
ALPK2 AMBRA1 AMD1 AMN1 AMOT AMOTL2 AMPD3 AMPH ANAPC1 ANAPC10 ANAPC7 ANG ANKH ANKMY2 ANKRD13C-DT ANKRD28 ANKRD42-DT ANKRD46 ANKRD49 ANLN ANO10 ANP32B ANXA1 ANXA2 AOX1
AP1S2 AP1S3 AP2B1 AP3B1 AP4S1 APOBEC3C APOBEC3D APOBEC3F APOBEC3G APOL2 APOL3 APOL6 APPBP2 APRT ARF4 ARFGAP3 ARHGAP18 ARHGAP24 ARHGAP4 ARHGDIB ARHGEF25 ARL13B ARL15 ARL17A ARL6
ARL6IP5 ARMC1 ARMC7 ARMC8 ARMH4 ARPC3 ARSJ ASAH1 ASAH2B ASCC1 ASPM ASXL2 ATAT1 ATF4 ATF5 ATF6 ATF7IP ATG4A ATIC ATL2 ATP1B1 ATP1B3 ATP5F1E ATP5MC2 ATP5MC3
ATP5ME ATP5MG ATP5MGL ATP5MJ ATP5MK ATP5PB ATP6AP1-DT ATP6V0C ATP6V1A ATP6V1E1 ATP6V1G3 ATP6V1H ATP8B3 ATXN1 ATXN7L1 AURKB AZIN1 B2M B9D2 BABAM2 BACE1 BAG2 BAG3 BAIAP2 BAIAP2L1
BANP BAZ2A BBIP1 BBS10 BCAS2 BCL6 BCL9L BCLAF1 BDH2 BDKRB1 BDP1 BET1 BFAR BGN BIRC5 BIVM-ERCC5 BKGD BLMH BMS1P4-AGAP5 BNIP1 BOD1 BOLA1 BPNT1 BRPF1 BRWD3
BSG-AS1 BTBD19 BTD BTF3 BTF3L4 BTN2A1 BTN2A2 BTN2A3P BTN3A1 BTN3A2 BTN3A3 BUB1 BYSL BZW1 BZW2 C12orf57 C12orf75-AS1 C14orf119 C14orf132 C14orf93 C17orf75 C18ORF21 C1GALT1C1 C1RL-AS1 C2orf76
C4orf33 C4orf46 C4orf51 C5orf15 C6orf62 C9orf43 C9orf85 CA13 CA5B CALCOCO1 CALCOCO2 CALD1 CALHM2 CALHM5 CAND2 CARD6 CARD8 CASP3 CASP4 CASP8 CASS4 CASTOR3P CAV1 CAVIN1 CBLL1
CBR4 CBX8 CC2D2A CCAR1 CCDC102B CCDC134 CCDC174 CCDC22 CCDC32 CCDC7 CCDC77 CCL2 CCL26 CCN1 CCN2 CCN4 CCNB1IP1 CCNB2 CCNH CCNI CCNT1 CCT6A2P CD274 CD2BP2 CD44
CD9 CDC25B CDC25C CDC37L1-DT CDC40 CDC42 CDC42EP2 CDC42EP5 CDC5L CDCA8 CDH18 CDK1 CDK11B CDK7 CDKAL1 CDKL3 CDKN1B CDKN2B-AS1 CDT1 CEBPZ CEBPZOS CELF2 CENPBD1P CENPC CENPO
CENPQ CENPW CEP290 CEP97 CFAP44 CFAP45 CFAP58 CFAP68 CFH CFL1 CFLAR CGAS CHCHD10 CHD1-DT CHD6 CHEK1 CHM CHMP1B CHMP2B CHMP5 CHN1 CHORDC1 CHRM2 CHROMR CHTOP
CHURC1-FNTB CIAPIN1 CIBAR2 CINP CIP2A CIRSR CISD1 CITED2 CKS2 CLCN3 CLDN4 CLEC14A CLEC2B CLK1 CLMP CLP1 CLUHP3 CMBL CMKLR2 CNFN CNIH1 CNKSR1 CNN1 CNOT2 CNPY4
COA6 COG2 COIL COL12A1 COL13A1 COL1A2 COL24A1 COL27A1 COL6A3 COLEC10 COMMD6 COMP COPB1 COPS2 COPS4 COQ7 CORIN CORO1A COSMOC COX10 COX17 COX19 COX6C COX7A2 COX7B
COX7C COX8A COXFA4 CPED1 CPNE3 CPS1 CPSF3 CPT1A CRADD CRB1 CRIPT CRNKL1 CRTAP CRYZ CS CSE1L CSKMT CSNK1G1 CSNK1G3 CSNK2A1 CSRNP2 CST6 CSTF1 CTC-338M12.4 CTH
CTNNA1 CTSC CTSS CUL4B CUX1 CWF19L1 CXCL1 CXCL8 CYP26B1 CYTOR DAAM1 DAP DARS2 DAZAP2 DBF4 DBI DBT DCAF12 DCAF13 DCAF8-DT DCN DCPH1 DCTN2 DCTN6 DCUN1D1
DDAH1 DDB2 DDR2 DDX17 DDX19A DDX24 DDX28 DDX39B DDX3X DDX3Y DDX46 DDX47 DDX5 DDX60 DEF6 DEPDC1-AS1 DGUOK DHRS1 DIABLO DLEU7-AS1 DLGAP5 DMAC1 DNA2 DNAAF4 DNAAF4-CCPG1
DNAJA1 DNAJB4 DNAJC15 DNAJC18 DNAJC24 DNALI1 DNASE1L1 DNMT1 DOLPP1 DOP1B DPF3 DPH1 DPH3 DPH5 DPM1 DPP3-DT DPP4 DPP8 DPY19L1 DPYSL2 DRAM2 DRC9 DSCC1 DSTN DTD2
DUBR DUSP11 DUT DYNC1LI1 DYNLL1 EARS2 EBP ECEL1P2 ECH1 ECM1 EDF1 EEF1A1 EEF1B2 EEF1D EEF1DP1 EEF2 EEF2K EFHC1 EFNA3 EFNA4 EHHADH EIF1 EIF1AD EIF1AX EIF1AY
EIF1B EIF2A EIF2AK2 EIF2D EIF3D EIF3E EIF3FP3 EIF3G EIF3H EIF3L EIF4A1 EIF4A2 EIF4A3 EIF4B EIF4E EIF5A2 ELF4 ELMOD3 ELOVL1 ELOVL5 ELP3 EMG1 ENO1 ENO2 ENSA
EOLA2 EPAS1 EPB41L2 EPG5 EPHA2 EPHA4 EPHB1 EPRS1 ERCC5 ERCC6L EREG ERH ERI1 ERN1 ERP29 ESCO1 ESD ETS2 EVI2A EWSR1 EXOC1 EXOSC1 EXOSC2 EXTL2 EYA3
F2RL2 F3 FABP4 FABP5 FAM114A1 FAM13A FAM161B FAM167B FAM227A FAM66C FANCF FANCL FAP FASTKD1 FASTKD2 FAU FBN2 FBXL19-AS1 FBXO11 FBXO3 FBXO36 FBXO5 FBXO8 FCF1 FERRY3
FGD4 FGF7 FH FHL3 FIGN FIGNL1 FIRRM FKBP14 FKBP15 FKBP1A FKBP1C FKBP3 FKBP7 FKBPL FKTN FMN1 FNTB FOXC1 FOXC2 FOXL1 FRG1 FRRS1 FSCN3 FTH1 FTH1P2
FUBP1 FUNDC1 FUT8 FXYD5 FYCO1 FYTTD1 GABARAPL1 GABPB1 GABPB2 GADD45B GALK2 GANC GAPDH GAS5 GATAD2B GBA1 GBA1LP GBF1 GBGT1 GBP1 GBP2 GBP3 GCLM GDAP2 GDI2
GDNF GEMIN6 GFM2 GGT5 GIN1 GINS3 GJA1 GLIPR1 GLO1 GLS GMPR2 GNG12-AS1 GNG5 GNL2 GNL3 GNL3L GOLPH3L GON4L GOT2 GPALPP1 GPATCH4 GPC2 GPHN GPI GPKOW
GPN2 GPR137B GPX8 GREM1 GRIK1-AS2 GRPEL2 GRSF1 GSDMD GSN GSPT2 GSTCD GSTP1 GSTT2 GTF2A2 GTF2B GTF2F1 GTF2F2 GTF2H3 GTF2H4 GTF3C3 GTPBP1 GTPBP4 GYS1 H1-1 H1-2
H1-3 H1-5 H2AC13 H2AC20 H2AC21 H2AC25 H2AC6 H2AC7 H2BC11 H2BC12 H2BC12L H2BC13 H2BC15 H2BC18 H2BC21 H2BC4 H2BC5 H2BP1 H3-3A H3C12 H3C13 H3C15 H3C4 H4C11 H4C16
HACL1 HADH HADHA HADHB HARS2 HAS2 HAT1 HAUS2 HAVCR2 HCG17 HCP5 HCST HDAC9 HEATR5A HEPH HERC3 HERC4 HES1 HGF HIF1A HIGD2A HILPDA HINT1 HIRIP3 HLA-DPA1
HLA-DPB2 HLA-F HLTF HMGA2 HMGB2 HMGN3 HMGN5 HMGXB4 HMMR HNMT HNRNPA0 HNRNPA1 HNRNPA1L2 HNRNPA2B1 HNRNPC HNRNPD HNRNPD-DT HNRNPDL HNRNPH1 HNRNPH2 HOXA1 HOXA10 HOXA11 HOXA13 HOXA3
HOXA6 HOXC4 HOXC6 HRH1 HSD17B11 HSD17B12 HSP90AA1 HSP90AB1 HSPA13 HSPA1A HSPA1B HSPA2 HSPA8 HSPA9 HSPB1 HSPB7 HSPD1 HTR2B IARS1 IBTK ID1 ID2 ID3 IDE IER3
IER5 IER5L IFFO1 IFFO2 IFI16 IFI30 IFI44 IFI44L IFIH1 IFIT1 IFIT2 IFIT3 IFRD1 IFT46 IFT80 IFT88 IGF2BP3 IGFBP7-AS1 IKBKB IKZF2 IKZF5 IL11 IL13RA2 IL15 IL17RE
IL18 IL1RAP IL6 IL7R IMPA1 IMPDH2 ING4 INHBA INSYN2B INTS3 INTU IP6K2 IPO5 IPO7 IQCH IRAG1 IREB2 IRF2 IRF3 IRGQ ISG15 ITCH ITGA1 ITGA10 ITGA2
ITGAE ITGB3BP ITPKB IWS1 JADE2 JARID2 JKAMP JUP KAT6A KATNAL1 KAZALD1 KCNE4 KCNJ2 KCTD21-AS1 KDELR1 KDM4A KDM4D KDM5D KDM6A KDM8 KDSR KIAA1143 KIAA1755 KIAA2012-AS1 KIDINS220
KIF11 KIF20A KIF20B KIF23 KIF2C KIF3A KIF9 KISS1 KLF16 KLF2 KLF7 KLHL28 KNSTRN KPNA2 KPNA4 KRCC1 KRI1 KRR1 KRT34 KRT8 KRT81 KRTAP2-3 L3MBTL3 LAMA2 LAMP2
LAMTOR3 LARP7 LARS2 LASP1 LASTR LCMT2 LDHA LENG8-AS1 LGALS1 LIG4 LIMA1 LIMD1 LIN52 LIN7A LIN9 LINC00662 LINC00683 LINC00856 LINC00862 LINC00910 LINC01085 LINC01089 LINC01204 LINC01237 LINC01270
LINC02021 LINC02104 LINC02210 LINC02802 LINC02987 LINC03014 LINS1 LMBRD1 LMCD1 LMOD1 LNCOG LNP1 LOC100130283 LOC100506403 LOC101927446 LOC101927727 LOC101930112 LOC105369632 LOC105373951 LOC105374811 LOC105376156 LOC124900469 LOC124902477 LOC124903002 LOC124904154
LOC93622 LOXL3 LPAR6 LPCAT2 LPXN LRIF1 LRRC15 LRRC28 LRRC49 LRRN3 LSM2 LSM5 LSM8 LTAP1 LUC7L3 LUM LURAP1L LY96 LYRM2 LZTFL1 MAB21L1 MAD2L1 MAEA MAF MAFB
MAGEH1 MAGT1 MAIP1 MAML1 MAML2 MAP2K3 MAP7D3 MARCHF6 MASTL MATR3 MBNL1 MBNL2 MBNL3 MCM8 MCPH1 MCRS1 MCTS1 MDH1 MDH2 MDP1 ME1 MECOM MED1 MED11 MED20
MED21 MED24 MED26 MED31 MED6 MED7 MEIS1 MELK METAP1D METTL14 METTL16 METTL17 METTL23 METTL25 METTL2A METTL2B METTL8 MFAP1 MFF MFGE8 MFN1 MFSD11 MFSD8 MGME1 MGST1
MGST2 MGST3 MICB MID1 MIER3 MIF MINDY3 MINPP1 MIR100HG MIR17HG MIR181A2HG MIR3143 MIR4435-2HG MIR5588 MIR574 MIR99AHG MIS12 MIX23 MLLT11 MLLT3 MMACHC MMADHC MMGT1 MMP1 MMP14
MMP19 MMS19 MMS22L MND1 MOB1B MOCS2-DT MORC3 MORF4L2 MOSPD2 MOV10L1 MPDU1 MPP4 MR1 MRE11 MRFAP1 MRFAP1L1 MRGPRF MRPL10 MRPL15 MRPL17 MRPL2 MRPL30 MRPL33 MRPL35 MRPL39
MRPL42 MRPL47 MRPL48 MRPL52 MRPL54 MRPS11 MRPS14 MRPS16 MRPS18B MRPS27 MRPS28 MRPS31 MRPS31P5 MRPS6 MRRF MSH6 MSN MT1A MT1E MT1F MT1L MT1X MT2A MTA1 MTAP
MTERF4 MTMR11 MTMR2 MTO1 MTPAP MTPN MX2 MXD3 MYADM MYCBP MYL12B MYL6B MYL9 MYLK-AS1 MYO6 MYOF MYPN MZT1 NAA10 NABP1 NACA NAMPT NAP1L1 NASP NAT1
NAV3 NBDY NBR1 NBR2 NCAPD2 NCAPH NCAPH2 NCEH1 NCKAP5L NCOA3 NDC80 NDE1 NDOR1 NDRG1 NDRG3 NDUFA2 NDUFA6 NDUFA9 NDUFAF3 NDUFAF7 NDUFB4 NDUFB9 NDUFS1 NDUFS6 NDUFV1
NEDD9 NEK1 NET1 NFAT5 NFATC4 NFIC NFIL3 NFKB2 NFKBIA NFX1 NHLRC2 NHLRC3 NHSL2 NIBAN1 NIFK NIPSNAP3A NIT1 NIT2 NLN NME7 NMRAL2P NNMT NOAZFP NOC3L NOL8
NOLC1 NONO NOP10 NOP58 NOP9 NPAT NPC2 NPEPPS NPM1 NPM3 NPR3 NR1D1 NR2C1 NR2C2 NR2F1 NR2F2 NR2F2-AS1 NREP NRM NRN1 NRP1 NSUN3 NSUN6 NT5C3A NTAQ1
NTF3 NUAK2 NUB1 NUBPL NUCLEOLIN NUDT12 NUDT13 NUDT2 NUDT5 NUFIP2 NUMA1 NUP133 NUP155 NUP205 NUP35 NUP37 NUP42 NUP43 NUP54 NUSAP1 NXF1 OAT OAZ1 OAZ2 OBI1
OCIAD1 ODF2 ODF2L OGT OLA1 OLR1 OMA1 ORC1 ORC3 OSCP1 OSER1-DT OSGEP OSMR OST4 OTUB1 OTUD6B-AS1 OXNAD1 OXSM P2RX7 P3H3 PABPC4 PAFAH2 PAG1 PAICS PANK4
PARP1 PARP8 PARVA PATZ1 PAX3 PBX2 PCBP1 PCDH18 PCDHGA11 PCDHGA6 PCDHGA9 PCDHGB4 PCDHGB7 PCDHGC5 PCF11 PCGF3 PCGF3-AS1 PCLAF PCNA PCNX3 PCOLCE PDCD1LG2 PDCD6 PDCD6IP PDCD7
PDCL PDE7B PDGFRA PDLIM5 PELO PEX2 PEX39 PFAS PFDN4 PFDN5 PFDN6 PGBD4 PGK1 PGM1 PGM2L1 PGRMC1 PHB2 PHF11 PHF14 PHF5A PHF6 PIAS1 PIGBOS1 PIGC PIGP
PIH1D1 PIK3C3 PILRB PIR PKD1 PKM PKNOX1 PLD1 PLEKHB2 PLEKHN1 PLIN2 PLPP3 PLSCR1 PLSCR4 PML PNMA1 PNN PNP PNPLA2 PNPLA4 PNPT1 POC1A POFUT3 POLA2 POLK
POLR2B POLR2J3-UPK3BL2 POLR2J4 POLR3C POLR3E POM121 POP5 POPDC2 POSTN POT1 POU2F1 PPA2 PPIA PPIB PPIH PPIL1 PPIL2 PPIL3 PPM1D PPM1G PPP1R10 PPP1R15B PPP1R18 PPP1R3D PPP1R8
PPP2R3C PPP2R5C PPP3CB-AS1 PPP6C PPWD1 PRAF2 PRCP PRDM8 PRDX1 PRDX6 PREP PRIM1 PRIM2 PRKAG1 PRORP PRP4K PRPF38A PRPF38B PRPH2 PRPS1 PRPS2 PRPSAP2 PRR11 PRR3 PRRC1
PRRC2C PRRT1 PRXL2C PSAP PSCA PSG5 PSG8 PSMA1 PSMA2 PSMA3-AS1 PSMA4 PSMB1 PSMB10 PSMB2 PSMB4 PSMB8-AS1 PSMC6 PSMD6 PSME3IP1 PSMG2 PTBP1 PTBP2 PTDSS1 PTGES3 PTGS2
PTMA PTMAP5 PTP4A1 PTPA PTPN14 PTPRK PTPRQ PUDP PUM3 PUS3 PUS7L QARS1 QRSL1 QTRT2 R3HCC1L RAB11A RAB11FIP3 RAB13 RAB14 RAB1A RAB30 RAB3B RAB7A RAB8B RABGGTB
RACK1 RAD1 RAD51AP1 RAD54L2 RAF1 RANGRF RARS2 RASA4B RASGRP3 RB1 RBAK RBBP4 RBM15-AS1 RBM28 RBM3 RBMS2 RBMS3 RCC1 RCOR3 RDH5 RDX RECQL5 REEP5 RELA RESF1
REXO5 RFC1 RFC5 RFLNB RFTN2 RFX1 RFX3 RFX8 RGS2 RGS4 RGS5 RHOB RHOJ RIPK3 RN7SL546P RNASE4 RNASEK RNASEK-C17orf49 RNF112 RNF139-DT RNF150 RNF167 RNF20 RNMT RNPC3
RNU1-1 RNU1-18P RNU1-27P RNU2-11P RNU2-63P RNU4-2 RNU4ATAC RNU5A-1 RNU5A-8P RNU5B-1 RNU5D-1 RNU5D-2P RNU5E-1 RNU5E-4P RNU5E-6P RNU5F-1 RNU6-1206P RNU6-2 RNU7-1 RNVU1-15 RNVU1-21 RNVU1-22 RNVU1-6 ROCK1 RORA-AS1
RPA2 RPA3 RPGR RPL10A RPL10AP6 RPL10P16 RPL12P6 RPL13 RPL13A RPL13AP5 RPL13P12 RPL15P3 RPL17 RPL18A RPL18AP3 RPL18AP6 RPL18P13 RPL18P3 RPL21P28 RPL21P98 RPL23 RPL23A RPL23AP18 RPL23AP42 RPL23AP57
RPL24 RPL26 RPL27 RPL27A RPL27AP6 RPL27P4 RPL28 RPL29 RPL32 RPL32P18 RPL32P3 RPL34 RPL35A RPL35P1 RPL36 RPL36A RPL36A-HNRNPH2 RPL36AP37 RPL36AP46 RPL37 RPL37A RPL38 RPL39 RPL3P2 RPL41
RPL4P4 RPL7 RPL7AP6 RPL7P1 RPL7P9 RPL8 RPL9 RPL9P7 RPLP0 RPLP1 RPLP2 RPP30 RPP40 RPS10 RPS10-NUDT3 RPS10P3 RPS11 RPS12 RPS15A RPS15P2 RPS15P4 RPS16 RPS17 RPS18 RPS2
RPS20 RPS21 RPS23 RPS24 RPS25 RPS27 RPS27A RPS27AP12 RPS27AP16 RPS28 RPS29 RPS2P46 RPS2P55 RPS3 RPS4X RPS4Y1 RPS5 RPS6 RPS6P1 RPS7 RPS8 RPSA RPSAP52 RRN3 RRN3P2
RRP12 RSBN1L RSL1D1 RSL24D1 RTCA RUNDC3A RUNX1T1 RUVBL1 S100A10 S100A11 S100A13 S100A4 S100A6 S100P SAMD9 SAMD9L SAR1B SBNO1-AS1 SCAF8 SCIRT SCOC SDAD1 SDC4 SDCBP2-AS1 SDHAF2
SDHC SEC11A SEC24A SEC61G SEC61G-DT SECTM1 SELENOI SELENOW SEMA3A SEMA5A SEMA6D SENP7 SERPINB10 SERPINB2 SERPINB7 SERPINB8 SERPINE1 SERTAD2 SETD4 SETDB1 SETMAR SF3A2 SF3B4 SF3B5 SF3B6
SGIP1 SGK1 SGO2 SH3BGRL SH3GLB1 SH3KBP1 SHC3 SHLD3 SHOX SIM1 SINHCAF SIX1 SKA2 SKAP2 SKP1 SLC10A7 SLC13A3 SLC14A1 SLC16A1 SLC16A4 SLC1A3 SLC22A4 SLC24A1 SLC25A16 SLC25A30
SLC25A40 SLC25A5 SLC26A10P SLC26A2 SLC2A11 SLC2A12 SLC2A3 SLC30A1 SLC30A6 SLC33A1 SLC35A4 SLC35A5 SLC38A2 SLC38A9 SLC39A10 SLC4A7 SLC5A3 SLC60A2 SLC9A9 SLF1 SLF2 SLFN12 SLIRP SLX4IP SMAD5
SMARCAD1 SMG9 SMIM30 SMYD5 SNAI1 SNAI2 SNAP25 SND1 SNHG1 SNHG12 SNHG16 SNHG17 SNHG19 SNHG21 SNHG25 SNHG26 SNHG29 SNHG3 SNHG32 SNHG5 SNHG8 SNIP1 SNORA10 SNORA13 SNORA27
SNORA38 SNORA52 SNORA57 SNORD101 SNORD104 SNORD12C SNORD13 SNORD32A SNORD35B SNORD36B SNORD37 SNORD48 SNORD51 SNORD59A SNORD60 SNORD61 SNORD83A SNRNP27 SNRPA SNRPB2 SNRPC SNRPD1 SNRPD3 SNRPE SNX12
SNX5 SON SOX6 SP2-DT SPAG5 SPATA18 SPATA7 SPECC1 SPICE1 SPIN4 SPMIP4 SPRY4-AS1 SPRYD4 SQSTM1 SRBD1 SRC SREBF1 SRFBP1 SRP19 SRPRA SRPX SRPX2 SRRM2-AS1 SRRT SRSF5
SRSF6 SS18 SSC5D SSH2 SSR1 SSR3 SSR4 ST6GALNAC5 STAG3L1 STAG3L5P STAG3L5P-PVRIG2P-PILRB STAP2 STAU1 STEEP1 STING1 STK11IP STK17B STK3 STMN1 STMN2 STMN3 STRAP SUCLG1 SUGP1 SUMO2
SUPT4H1 SUPT7L SUV39H1 SYPL1 TAF1 TAF11 TAF1D TAGLN TAGLN2 TARS1 TARS2 TATDN1 TBC1D15 TBC1D32 TBCA TBX18 TBX3 TBX5 TBX5-AS1 TCAIM TCEAL8 TCEAL9 TCF20 TCF7L2 TCIM
TEAD1 TEAD3 TEC TEFM TENT2 TFAP2A TFPI TFPI2 TGDS TGFB2 TGOLN2 THADA THAP2 THAP3 THAP6 THAP9-AS1 THG1L THOC1 THOC2 THUMPD1 TICAM2 TIMM9 TIMP1 TIMP2 TIPIN
TLE4 TLR3 TLR4 TM4SF1 TM9SF4 TMCO1 TMED5 TMED7 TMED7-TICAM2 TMEM106A TMEM106B TMEM116 TMEM126A TMEM126B TMEM128 TMEM135 TMEM14A TMEM167A TMEM167B TMEM204 TMEM256 TMEM263 TMEM43 TMEM45A TMEM60
TMEM63A TMEM68 TMEM69 TMEM87B TMPO-AS1 TMSB10 TMSB15A TMSB15B TMSB4X TMT1A TMUB2 TMX2 TMX3 TNFAIP6 TNFAIP8 TNFAIP8L2-SCNM1 TNFRSF10B TNFRSF10D TNFRSF11B TNFRSF1A TNFSF4 TNPO3 TNRC6B TNS3 TNXB
TOE1 TOMM20 TOMM6 TOMM70 TOP1 TOPORS TOR1AIP1 TOR1AIP2 TP53 TPM2 TPP2 TPT1 TRA2A TRAF3IP2 TRAPPC13 TRAPPC2B TRAPPC4 TRIM16L TRIM22 TRIM34 TRIM38 TRIM4 TRIM5 TRIM56 TRIM59
TRIM59-IFT80 TRIM6 TRIQK TRMT1 TRMT13 TRO TROAP TRPC4 TRPS1 TRUB1 TSLIG1 TSNAX TSNAX-DISC1 TSPYL1 TSSC2 TTC14 TTC23 TTC27 TTC33 TTC39B TTF1 TTF2 TTK TUBA1B TUBA1C
TUBB TUBBP1 TUBD1 TVP23C TVP23C-CDRT4 TWIST2 TXN TXNDC17 TXNDC9 TXNL4B TXNRD1 TZMP1 UBA52 UBA6-DT UBAP2 UBC UBE2A UBE2C UBE2Q2 UBE4A UBL7-DT UBLCP1 UBR1 UBXN8 UCHL1
UCP2 UFM1 ULBP2 UPRT UQCC1 UQCC2 UQCC6 UQCR10 UQCRB UQCRC2 URB1 USF1 USP14 USP22 USP38 USP40 UTP11 UTP15 UTY VAMP1 VAMP3 VAPB VARS2 VASP VAT1L
VCAN VCF2 VCL VDAC2 VEPH1 VEZT VIM VPS25 VRK3 WDR12 WDR19 WDR44 WDR45B WDR46 WDR53 WDR5B WDR5B-DT WDR6 WDR7 WDR74 WDR75 WDR89 WFDC21P WFS1 WRAP53
WWTR1 XAF1 XDH XG XNDC1N XPNPEP3 XRCC1 XRCC4 XRN2 YAF2 YBEY YEATS4 YJU2 ZBED5 ZBTB11 ZBTB11-AS1 ZBTB20 ZBTB38 ZBTB40 ZBTB6 ZBTB8A ZC3H10 ZC3H13 ZC3H4 ZC3H6
ZC3H7A ZC3H8 ZC4H2 ZCCHC10 ZCCHC14 ZCCHC7 ZCCHC8 ZDHHC17 ZDHHC8 ZFAS1 ZFAT ZFHX4 ZFP62 ZGRF1 ZHX2 ZIK1 ZKSCAN4 ZMAT2 ZMYND8 ZNF10 ZNF100 ZNF112 ZNF121 ZNF132 ZNF138
ZNF143 ZNF146 ZNF154 ZNF160 ZNF175 ZNF197 ZNF20 ZNF207 ZNF214 ZNF222 ZNF223 ZNF224 ZNF225 ZNF226 ZNF230 ZNF234 ZNF254 ZNF264 ZNF266 ZNF267 ZNF268 ZNF273 ZNF277 ZNF281 ZNF283
ZNF296 ZNF304 ZNF320 ZNF33A ZNF347 ZNF37BP ZNF415 ZNF426 ZNF429 ZNF43 ZNF432 ZNF433-AS1 ZNF439 ZNF440 ZNF45 ZNF454 ZNF474 ZNF486 ZNF490 ZNF500 ZNF516 ZNF519 ZNF524 ZNF525 ZNF528
ZNF529-AS1 ZNF546 ZNF547 ZNF551 ZNF552 ZNF557 ZNF560 ZNF561 ZNF562 ZNF573 ZNF585A ZNF585B ZNF586 ZNF593 ZNF608 ZNF611 ZNF614 ZNF616 ZNF624 ZNF626 ZNF646 ZNF649 ZNF669 ZNF681 ZNF689
ZNF69 ZNF703 ZNF718 ZNF721 ZNF730 ZNF74 ZNF763 ZNF772 ZNF776 ZNF781 ZNF791 ZNF804A ZNF808 ZNF814 ZNF83 ZNF836 ZNF841 ZNF844 ZNF85 ZNF883 ZNF90 ZNF93 ZRANB3 ZSCAN12 ZSCAN23
ZSCAN25 ZSCAN30 ZSCAN9 ZSWIM4 ZUP1 ZW10 ZWILCH ZYX

Gene list: AC092295.7-ASO_G0233527_02-DEGs
